CPC012 NPC 24H-BRD-K78559095-10.0
Homo sapiens, Enrichr library LINCS L1000 Chem Pert

Set type: genes differentially expressed after treatment with a drug or compound
Resource: https://clue.io/

Up-regulated or higher (42):
ACAP1, ACO2, ADI1, AKR1C1, AOAH, ARFRP1, ARHGAP25, ARHGAP33, ARMCX6, ASB4, ATG9A, ATP6V0E1, ATXN7L1, BTC, CACNA1I, CALM1, CCHCR1, CD86, CREB3L1, CTNND1, CYB5R4, DENR, DHRS2, DOCK6, DUSP1,
EGOT, ESRRA, GNAT1, GORASP2, ICAM3, LINC00574, OXA1L, PPIG, PRB1, SLC35F6, TM9SF3, ZNF783, ZNF79, ZNHIT2, ZNHIT6, ZSCAN12, ZYX

Down-regulated or lower (49):
ADAM28 ASMTL BAIAP2 CCL17 CDH3 CEBPD COPS7B CPD EFCAB11 GCLC HUS1 IDUA IMPG1 ITPR1 KCNMA1 KRT4 LEPR MPZL1 MRM1 MYCBP2 NOX4 NR4A3 NRSN2 NRTN NRXN2
NUP88 OGT PATJ PHKA1 PKLR POU3F2 PRKCI PRNP PROM1 PRPF18 PRPF4 PSMD10 PWP1 REEP4 RPA1 SIGLEC8 SLC27A3 SPIDR SYNRG TAPBPL TBC1D1 TFAP2A TOX4 WFDC8
